# CPD003 PC3 24H-simvastatin-10.0

Organism: Homo sapiens
Source: Enrichr library LINCS L1000 Chem Pert
Set type: genes differentially expressed after treatment with a drug or compound
Resource: https://clue.io/

Up-regulated or higher (106):
- AAK1 (AP2 associated kinase 1)
- ABCA6 (ATP binding cassette subfamily A member 6)
- ADH5 (alcohol dehydrogenase 5 (class III), chi polypeptide)
- ANKRD26 (ankyrin repeat domain 26)
- APOA1 (apolipoprotein A1)
- APOE (apolipoprotein E)
- ASF1A (anti-silencing function 1A histone chaperone)
- ATP2B1 (ATPase plasma membrane Ca2+ transporting 1)
- ATXN2L (ataxin 2 like)
- BAHCC1 (BAH domain and coiled-coil containing 1)
- BCL6 (BCL6 transcription repressor)
- BIRC3 (baculoviral IAP repeat containing 3)
- BMAL1 (basic helix-loop-helix ARNT like 1)
- BRD3OS (BRD3 opposite strand)
- C1QA (complement C1q A chain)
- C1QB (complement C1q B chain)
- CA4 (carbonic anhydrase 4)
- CAPN9 (calpain 9)
- CARD10 (caspase recruitment domain family member 10)
- CASP1 (caspase 1)
- CCHCR1 (coiled-coil alpha-helical rod protein 1)
- CCL17 (C-C motif chemokine ligand 17)
- CCND1 (cyclin D1)
- CDC14A (cell division cycle 14A)
- CDH3 (cadherin 3)
- CEND1 (cell cycle exit and neuronal differentiation 1)
- CLN8 (CLN8 transmembrane ER and ERGIC protein)
- COPS7B (COP9 signalosome subunit 7B)
- COPS8 (COP9 signalosome subunit 8)
- CPD (carboxypeptidase D)
- DDX28 (DEAD-box helicase 28)
- DNAI2 (dynein axonemal intermediate chain 2)
- DNMT1 (DNA methyltransferase 1)
- DTNA (dystrobrevin alpha)
- DTX2 (deltex E3 ubiquitin ligase 2)
- EFCAB11 (EF-hand calcium binding domain 11)
- EPAS1 (endothelial PAS domain protein 1)
- EPS8L1 (EPS8 signaling adaptor L1)
- FERMT2 (FERM domain containing kindlin 2)
- FSCN1 (fascin actin-bundling protein 1)
- GNS (glucosamine (N-acetyl)-6-sulfatase)
- H2BC8 (H2B clustered histone 8)
- HAVCR1 (hepatitis A virus cellular receptor 1)
- HEY1 (hes related family bHLH transcription factor with YRPW motif 1)
- HGF (hepatocyte growth factor)
- HMOX1 (heme oxygenase 1)
- HNRNPA3 (heterogeneous nuclear ribonucleoprotein A3)
- HSD17B11 (hydroxysteroid 17-beta dehydrogenase 11)
- HUNK (hormonally up-regulated Neu-associated kinase)
- HUS1 (HUS1 checkpoint clamp component)
- IDUA (alpha-L-iduronidase)
- IGF1R (insulin like growth factor 1 receptor)
- IL16 (interleukin 16)
- IL22RA1 (interleukin 22 receptor subunit alpha 1)
- INPP5B (inositol polyphosphate-5-phosphatase B)
- INSL3 (insulin like 3)
- IPO9 (importin 9)
- ITGB3BP (integrin subunit beta 3 binding protein)
- ITGBL1 (integrin subunit beta like 1)
- JMJD7 (jumonji domain containing 7)
- JUN (Jun proto-oncogene, AP-1 transcription factor subunit)
- KCNMA1 (potassium calcium-activated channel subfamily M alpha 1)
- KLHL22 (kelch like family member 22)
- L1CAM (L1 cell adhesion molecule)
- LETM1 (leucine zipper and EF-hand containing transmembrane protein 1)
- LILRB3 (leukocyte immunoglobulin like receptor B3)
- LSM14A (LSM14A mRNA processing body assembly factor)
- MARS1 (methionyl-tRNA synthetase 1)
- MEAK7 (MTOR associated protein MEAK7)
- MLEC (malectin)
- MPZL1 (myelin protein zero like 1)
- MSX1 (msh homeobox 1)
- NARS1 (asparaginyl-tRNA synthetase 1)
- NOX4 (NADPH oxidase 4)
- NPAS1 (neuronal PAS domain protein 1)
- NPFFR1 (neuropeptide FF receptor 1)
- NPRL3 (NPR3 like, GATOR1 complex subunit)
- NPTN (neuroplastin)
- NR3C2 (nuclear receptor subfamily 3 group C member 2)
- NTS (neurotensin)
- PHKA1 (phosphorylase kinase regulatory subunit alpha 1)
- PLCE1 (phospholipase C epsilon 1)
- PPARG (peroxisome proliferator activated receptor gamma)
- PPFIBP2 (PPFIB scaffold protein 2)
- PPIA (peptidylprolyl isomerase A)
- PPP3CB (protein phosphatase 3 catalytic subunit beta)
- PRAMEF11 (PRAME family member 11)
- PRKD3 (protein kinase D3)
- PTPN21 (protein tyrosine phosphatase non-receptor type 21)
- PTPN22 (protein tyrosine phosphatase non-receptor type 22)
- RALBP1 (ralA binding protein 1)
- RPS16 (ribosomal protein S16)
- SFRP1 (secreted frizzled related protein 1)
- SLC27A3 (solute carrier family 27 member 3)
- SMC3 (structural maintenance of chromosomes 3)
- SMYD3 (SET and MYND domain containing 3)
- STUM (stum, mechanosensory transduction mediator homolog)
- SYNRG (synergin gamma)
- SYTL2 (synaptotagmin like 2)
- TAOK2 (TAO kinase 2)
- TBC1D1 (TBC1 domain family member 1)
- TCF12 (transcription factor 12)
- TFAP2A (transcription factor AP-2 alpha)
- TM4SF1 (transmembrane 4 L six family member 1)
- XK (X-linked Kx blood group antigen, Kell and VPS13A binding protein)
- YIPF1 (Yip1 domain family member 1)

Down-regulated or lower (62):
- ACOT13 (acyl-CoA thioesterase 13)
- ADAMTS2 (ADAM metallopeptidase with thrombospondin type 1 motif 2)
- AKR1C1 (aldo-keto reductase family 1 member C1)
- ANXA11 (annexin A11)
- APOC4 (apolipoprotein C4)
- ARF1 (ARF GTPase 1)
- ASGR2 (asialoglycoprotein receptor 2)
- ASMT (acetylserotonin O-methyltransferase)
- ATXN7L1 (ataxin 7 like 1)
- BABAM2 (BRISC and BRCA1 A complex member 2)
- BRAF (B-Raf proto-oncogene, serine/threonine kinase)
- BTBD7 (BTB domain containing 7)
- BTC (betacellulin)
- C11orf71 (chromosome 11 open reading frame 71)
- CA6 (carbonic anhydrase 6)
- CAPNS1 (calpain small subunit 1)
- CAPRIN1 (cell cycle associated protein 1)
- CEP85 (centrosomal protein 85)
- CLDN7 (claudin 7)
- COBLL1 (cordon-bleu WH2 repeat protein like 1)
- CRISP3 (cysteine rich secretory protein 3)
- CRK (CRK proto-oncogene, adaptor protein)
- DPP6 (dipeptidyl peptidase like 6)
- DTYMK (deoxythymidylate kinase)
- EED (embryonic ectoderm development)
- EEF1G (eukaryotic translation elongation factor 1 gamma)
- EPHB2 (EPH receptor B2)
- FAM13A (family with sequence similarity 13 member A)
- FBN1 (fibrillin 1)
- FKBP8 (FKBP prolyl isomerase 8)
- FOLH1 (folate hydrolase 1)
- GABRA4 (gamma-aminobutyric acid type A receptor subunit alpha4)
- GALR3 (galanin receptor 3)
- GOLGA7 (golgin A7)
- GUCY1A2 (guanylate cyclase 1 soluble subunit alpha 2)
- HGS (hepatocyte growth factor-regulated tyrosine kinase substrate)
- HLA-DMA (major histocompatibility complex, class II, DM alpha)
- HLA-DRA (major histocompatibility complex, class II, DR alpha)
- HOXD3 (homeobox D3)
- IKBKE (inhibitor of nuclear factor kappa B kinase subunit epsilon)
- IPO13 (importin 13)
- IQGAP1 (IQ motif containing GTPase activating protein 1)
- JADE2 (jade family PHD finger 2)
- KXD1 (KxDL motif containing 1)
- LINC01565 (long independently transcribed non-coding RNA 1565)
- MAP2K2 (mitogen-activated protein kinase kinase 2)
- MLLT11 (MLLT11 transcription factor 7 cofactor)
- MRM2 (mitochondrial rRNA methyltransferase 2)
- MRPL19 (mitochondrial ribosomal protein L19)
- MRPS2 (mitochondrial ribosomal protein S2)
- MTMR7 (myotubularin related protein 7)
- NCR3 (natural cytotoxicity triggering receptor 3)
- NOL3 (nucleolar protein 3)
- NRIP3 (nuclear receptor interacting protein 3)
- RFC2 (replication factor C subunit 2)
- RPL39L (ribosomal protein L39 like)
- SMNDC1 (survival motor neuron domain containing 1)
- TENT4A (terminal nucleotidyltransferase 4A)
- TLR4 (toll like receptor 4)
- TNFRSF4 (TNF receptor superfamily member 4)
- TNIP1 (TNFAIP3 interacting protein 1)
- ZSCAN12 (zinc finger and SCAN domain containing 12)
